Organism: Homo sapiens
Source: Enrichr library RNAseq Automatic GEO Signatures Human
Set type: genes differentially expressed between conditions of a GEO RNA-seq study

Up-regulated or higher (250):
ABL2, ADAMTS6, ADK, AEN, AFAP1, ALCAM, AMOTL2, ANOS1, ANTXR2, AOX1, ARC, ARHGAP18, AXL, BCCIP, BRIX1, BYSL, BZW2, C1QBP, CAPN2, CCDC85C, CCDC86, CCN1, CCN2, CCT2, CCT8,
CD44, CDC123, CDV3, CLUH, CMIP, CNBP, COL13A1, CORO1C, CORO2B, COTL1, CRIM1, CTNNAL1, CTPS1, DAGLB, DCAF13, DCLK1, DDX18, DDX21, DKC1, DLC1, DNAJC2, DNMBP, DNTTIP2, DOCK4, DPH2,
DUSP3, DUSP5, DYNC1H1, EBNA1BP2, EGFR, EIF2S1, EIF3B, EIF3J, EIF5, ELOA, EPG5, ETF1, EXT1, EZR, FGF1, FKBP4, FLNC, FOSL1, FOXD1, GABRP, GADD45A, GARS1, GLIPR1, GNL3, GPAT3,
GPATCH4, GPR176, GRAMD1B, GRWD1, GSPT1, HBEGF, HDAC9, HEATR1, HHLA1, HK1, HK2, HMGCS1, HSP90AA1, HSP90AB1, HSPA4, HSPA8, HSPA9, HSPD1, HSPH1, IGF2BP2, IL11, IL6R, IL7R, IPO4, ITGA6,
ITPRIP, KIFC3, KPNA4, KRT18, LAMB3, LAT2, LETM2, LIMA1, LRRC59, LRRK1, LYAR, MAFF, MAGEA4, MAOA, MAP2K1, MAP2K3, MARCHF4, MCFD2, MCL1, MEAK7, MET, MGLL, MIMS1, MOK, MRTO4,
MTHFD2, MYBBP1A, MYC, MYEOV, NAA15, NAA50, NAMPT, NAV3, NCEH1, NEDD4L, NFKB2, NIFK, NOC2L, NOC3L, NOL6, NOLC1, NOP2, NOP56, NOP58, NPC1, NRIP3, NSUN2, NUCLEOLIN, NUDCD1, ODC1,
PA2G4, PABPC4, PALM2AKAP2, PCID2, PDCD11, PDE4DIP, PEA15, PES1, PFDN2, PGM2, PLAU, PLAUR, PLEKHB2, PLXNA2, PNO1, PNP, POLR1B, PPIF, PPP1R15A, PRKCE, PRMT5, PSMA5, PSMD12, PSMD2, PSME3,
PVR, PXN, RABGGTB, REXO2, RFTN1, RGS2, RND3, RRP12, RRP15, RRS1, RSL1D1, RTN4, S100A16, SACK1G, SBDS, SCGB3A2, SDC4, SEMA7A, SERPINB7, SERPINB8, SERPINE1, SH2D5, SLAMF7, SLC16A1, SLC1A5,
SLC20A1, SLC39A14, SLC3A2, SLC43A3, SLC7A1, SLC7A2, SNAPC1, SNU13, SOAT1, SPHK1, SRPRB, SRXN1, SSR3, STRAP, SYNE1, SYP, SYTL3, TAP2, TARS1, TCP1, TFRC, TGFBR2, TGM2, TM4SF1, TNC,
TPD52L2, TRMT6, TSR1, TUBA1C, TUBB6, TXNRD1, UAP1, UPP1, URB1, USP36, USP53, UTP4, VARS1, VGF, WDR3, WDR43, WDR77, WWC1, XPO6, XPOT, YARS1, YWHAG, ZBTB38, ZNF542P, ZNF697

Down-regulated or lower (250):
CBX5, PTCH1, MYH10, COL5A2, MTURN, TEAD2, RUNX2, CTDSP2, LTBP1, ALDH6A1, COL1A1, ITM2C, CDK14, LOXL4, SOX4, LTBP4, CAMK1D, NPC2, TRPS1, LAMA5, TUBA1A, DCHS1, BCL2L11, GLI1, PARM1,
COL9A2, STAT2, S1PR3, ALDH3B1, C1R, CD109, ZMIZ1, SLC2A12, PLEKHG1, GPC4, TRIB2, MCC, IDH2, TMSB4X, HR, IGSF3, LMCD1, VASH1, ATP9A, ADGRG1, GPC1, SESN3, PCOLCE, CRISPLD1, CCNG2,
ITGB8, RAB11FIP4, BHLHE41, NREP, PHLDA1, CADM3, ERBB2, RNF24, SCARA3, CTSZ, HMCN1, FRAS1, EDIL3, ARNT2, FOXP1, LRIG3, MDK, SMOC1, PTK7, L1CAM, SYNE2, DPYSL3, CXXC5, MOXD1, NYNRIN,
KIFC2, ROR1, FADS2, ZSCAN31, ENC1, TIMP2, FMNL2, WBP1, LRP1, GASK1B, SH3BP5, TNS3, LDLRAD4, GALNT16, CLSTN3, PER3, SPARC, GCNT1, CTNND1, DDB2, BTBD2, SLC29A4, NOTCH3, SHROOM3, LRRN1,
MMP2, TCF4, CSDC2, TMSB15A, SYNPO, FXYD6, PIK3R3, MTUS1, ARHGAP28, NKD1, ZXDA, OSBPL10, SOX6, SEPTIN5, SOCS3, LOXL1, OLFML3, SSC4D, PLK2, SDC2, RAB15, AQP1, CDKN2C, AHNAK2, FBLN1,
SLC35E2B, ADGRL3, PIM1, ASS1, CA11, BMPR2, MFAP2, GDF11, SREBF2, NPTXR, PRICKLE1, IGLON5, CHD3, TRO, ZNF362, PLCE1, THRA, ARSJ, PTN, HPS4, ZCCHC24, PDE4B, COL11A1, BAZ2B, RNF150,
CDH11, KRT17, ABLIM1, PBXIP1, DNAJC22, MRC2, KLHL22, ARPIN, SEPTIN3, C14orf132, MYORG, TENM2, BICC1, DCBLD1, HAPLN1, TPM1, GXYLT2, NEDD9, MN1, ETV6, CPE, NUP210, ZNF532, RASSF4, MOV10,
FSTL1, C1RL, APLP1, RGMA, GNAS, IDH1, SLC44A1, FADS1, H6PD, JPH4, CXCL14, TSC22D1, SDC3, SERPINF1, RBP1, ZNF618, TTYH1, GPNMB, CTSV, COL3A1, PLEKHG4B, OLFML2A, DCHS2, JPH3, LBH,
RNF217, PRKCA, SERPING1, SORT1, TIAM2, CDC42EP3, PDGFRA, NUAK1, PALLD, LAMB2, IGFBP5, MAGED1, FOXN3, NHSL3, NOVA2, CPS1, VMP1, COL5A1, DDR1, GLI3, RNF213, NIPSNAP1, SLC12A7, PMEPA1, TTC3,
UNC5B, GLI2, LGALS3BP, NINJ1, CELSR2, MAGED2, LTBP3, A2M, UGP2, PDGFRB, ZNF608, GSN, NCAM1, TENM3, LAMA4, SVIL, BMP1, ALDH7A1, ARHGEF40, PCDHB5, SEMA6B, CCN3, PBX1, SEMA3E, RIMS3

Gene list: Β-Catenin Foxp2 Binding Sites GSE138938 4
Study: GSE138938
